Organism: Mus musculus
Source: Enrichr library RNAseq Automatic GEO Signatures Mouse
Set type: genes differentially expressed between conditions of a GEO RNA-seq study

Up-regulated or higher (250):
Tbc1d30, Depdc7, Ascl1, Vipr2, Pnp, Src, Alkbh8, Wls, Serpini1, Brwd3, Ube2ql1, Abhd3, Nrep, Ank, Vwa5a, BC064078, Nuak1, Bclaf3, Zfp326, Gng2, Megf10, Map2, Cdkn2c, Pard3, Ctnna1,
Pla2g4a, Rassf6, Tob1, Pdhb, Ulk4, Gpm6b, Rbmx, Vcl, Ift57, Plekha1, Tom1l2, Jmy, Homer1, Plekha5, Samd14, Rnf24, Mtm1, Or2ag2b, Slc45a3, Dpp4, Mib1, Sestd1, Bcl6b, Socs4, Tifa,
Csf2rb2, Psme4, Mterf2, Arsb, Zfp781b, Pwwp3b, Pabir2, Cyp11b2, Zfp1007, Sp9, Atp6v1d, Sox3, Gpr155, Arl5b, Renbp, Rfx3, Rnf128, Adgrl2, Bnip2, G2e3, Cdkl5, Mctp2, Depdc1a, Vegfc, Peli1,
Lrrk2, Frmd6, Prr18, Nipsnap3b, Rab3b, Tbc1d12, Rcbtb1, Dll1, Itpr2, Cd1d1, Nrxn1, St3gal2, Fut8, Dip2c, Ndrg1, Eps8, Wwc2, Stxbp1, Akt3, Selenop, Cd200, Tlr4, Cables1, Tmem263, Crb1,
Traf6, Lrrtm2, Tpgs2, Asrgl1, Epn2, Sox4, Pdlim5, Cacna1e, Tmt1a, Foxc1, Ptk2b, Col6a4, Rps6ka5, Sit1, Cers6, S100a11, Klrd1, Aox4, Tmx4, Gdpd4, Eid1, Fdx1, Rragd, Ints12, Tox,
Lpar6, Ugt1a2, Utrn, Aph1b, Osbpl11, Mgst1, Gprasp2, Nol4, Cysltr1, Tmem64, Lmo4, Snn, Crot, Rb1, Akap12, Bhlhb9, Rps6ka3, Rab11fip5, Vamp7, Fcrl5, Fam171b, Klhl4, Tcstv6b, Atxn7l3b, Pi4k2b,
Sesn3, Nlrc4, Ms4a6b, Ms4a4c, Cep170, Myo10, Msantd4, Tcf4, Cenpv, Dmxl1, Evi5, Pgm2l1, Sox21, Dach1, Rrm2b, Itm2a, Nsg2, Nlrp3, Pcca, Hivep2, Zfp947, Pnp2, Angpt1, Ggh, Zfp959,
Mobp, Gbp8, Usp18, Septin8, Ar, Gm5303, Zbtb18, F8, Zswim2, A4galt, Srek1ip1, Pdk1, Gsap, Plin2, Calcrl, Zic2, Hook1, Adcy9, Zbtb33, Dmrta2, Tfdp2, Zcchc18, Krt222, Ankrd50, Gdpd1,
Cfl2, Etv1, Mex3b, Myh10, Ezh2, Zfp946, C1galt1, Lrch3, Rybp, Ccdc88a, Top1, Pfn2, Sox2, Ly6g6f, Gfi1, Spata13, Reps2, Id1, Ppm1e, Synrg, 4930522L14Rik, Kdm5b, Cnrip1, Arhgap18, Hdc,
Atrnl1, Clec2i, Rnf146, Nedd4l, Cblb, Esr1, Mzt1, Idh1, Cav2, Nlk, Ndfip2, Tcstv6a, Gm10384, Aopep, Sbf2, Sh3bgrl, Insm1, Stambpl1, Ptgr1, Kif5b, Asph, Ext1, Chmp2b, Tnfrsf19, Tcf12

Down-regulated or lower (250):
Rrad, Rftn1, Ighg1, Tbc1d17, Ubtf, Rnf183, Gbp2b, Odc1, Siglecg, Igkv1-117, Tnfrsf13c, Camk2a, Mcl1, Ighg2b, Igkv3-10, Sh3bp2, Syvn1, Igkv4-68, Smap2, Igkv12-46, Ighg3, Pip5k1c, Ido2, Gatm, Il2ra,
Zfpm1, Prr5, Adam19, Bid, Bcl2l11, Slc2a6, Gimap6, Zfp280b, Dipk1a, Bcl9l, P2rx4, Carmil3, Cd52, Zfp36l1, BC035044, Lyl1, Ercc6l2, Mylk, Parm1, Grk2, Fgd2, Pim2, Dusp4, Plcg2, Rnf19b,
Tnip2, Elovl1, Ptgir, Sco1, Erf, Plxnc1, Gstt2, Igkv16-104, Hdac7, Rasgrp1, Gpr157, Derl3, Ell2, Ikbke, Fhad1, Ptch1, Rab43, Gnaz, Itpkb, Usp2, Nr4a1, 2410137M14Rik, Tmc8, Clic4, Rab27a,
Igkv6-15, Rab30, Erlin1, Igkv8-24, Bicdl1, Nab2, Vav2, Nfil3, Plcd1, Ighe, Igkv6-23, Htr7, Cnot12, Igkv17-121, Adap1, Il1r2, Lat2, Tnfrsf8, Lime1, Igkv3-12, B4galnt1, Igkv8-30, Plekhm2, Dnai2, Actr3b,
Relt, Pim3, Tram2, Pmepa1, H2-M5, Cdc25b, Mef2b, Igkv12-41, Sema4d, Slc25a19, Fhl3, Zmiz1, Timm29, Ncs1, Igkv10-96, Arl4c, Ptgs1, Epop, Sh2b2, Igkv1-135, Sir2l1, Ccr10, Xylt2, Pacsin1, Nfx1,
Arid3a, Plk3, Cacna1b, Rassf2, Mrps7, Tmc6, Rhof, Plp2, Sdf2l1, Gimap5, Shisa8, Dusp5, Batf, Mpv17l2, Galk2, Il6ra, Shb, Igkv5-43, Hic1, Oit3, Ppan, Dhrs3, Pim1, Bri3bp, Tacc2,
Jag2, Map3k14, Cacna1s, Ccdc134, Efhd2, Zbtb38, Slc37a2, Grhl1, Kcnk5, Sox12, Dusp2, Gpr132, Bhlhe41, Atp1b3, Rrbp1, Cxcr5, Sema6d, Junb, Akna, Efhc1, Fkbp5, Ado, Got1, Hivep3, Adgrl1,
Cnpy3, B3gnt7, Map3k5, Ass1, Il2rb, Atp1b1, Serpinb9, Azin2, Zbtb32, Nabp1, Prmt2ip, Prag1, Igkv17-127, Batf3, Crtc2, Man1b1, Ddx11, Inf2, Enam, Prlr, Ak2, Hacd2, Aicda, Cst7, Asb2,
Gprin3, Igkv8-19, Igkv6-13, Cdc42bpb, St14, Igkv6-20, Rnf157, Septin9, Gimap7, Map3k8, Timd2, Bcl2, Nr2c2ap, Tnfsf11, Prkd2, Iqsec1, Cbfa2t3, Efl1, Fmnl1, Ccr4, Itpr1, Bcl3, Egr2, Larp1b, Slamf7,
Cpox, Zbtb46, Shisa5, Tent5c, Sesn2, Amigo2, Mef2d, Pou2af1, Ehbp1l1, Dnaaf2, Ccdc86, Ido1, Stat5a, Tpst1, Dennd4a, Irf4, Elf4, Rps6ka1, Dnah12, Inka1, Zfp36l2, Slc23a2, Pou2f2, Rassf3, Pros1

Gene set: Sox2 Aid Class Switched GSE93131 1
Study: GSE93131
